Organism: Homo sapiens
Source: Enrichr library LINCS L1000 Chem Pert
Set type: genes differentially expressed after treatment with a drug or compound
Resource: https://clue.io/

Up-regulated or higher (34):
- ADCY9 (adenylate cyclase 9)
- AKR1C3 (aldo-keto reductase family 1 member C3)
- AQP1 (aquaporin 1 (Colton blood group))
- CADM1 (cell adhesion molecule 1)
- CHMP6 (charged multivesicular body protein 6)
- COQ8A (coenzyme Q8A)
- DEPP1 (DEPP autophagy regulator 1)
- EFHD1 (EF-hand domain family member D1)
- GLUL (glutamate-ammonia ligase)
- GPNMB (glycoprotein nmb)
- HSPA1A (heat shock protein family A (Hsp70) member 1A)
- HSPB8 (heat shock protein family B (small) member 8)
- ID2 (inhibitor of DNA binding 2)
- IGFBP5 (insulin like growth factor binding protein 5)
- IGL (immunoglobulin lambda locus)
- ITFG1 (integrin alpha FG-GAP repeat containing 1)
- KRT19 (keratin 19)
- MAFB (MAF bZIP transcription factor B)
- PAN2 (poly(A) specific ribonuclease subunit PAN2)
- QPRT (quinolinate phosphoribosyltransferase)
- RGS2 (regulator of G protein signaling 2)
- RHOB (ras homolog family member B)
- SELENOP (selenoprotein P)
- SERPINA1 (serpin family A member 1)
- SERPING1 (serpin family G member 1)
- SQLE (squalene epoxidase)
- ST6GALNAC2 (ST6 N-acetylgalactosaminide alpha-2,6-sialyltransferase 2)
- SUN1 (Sad1 and UNC84 domain containing 1)
- TLE1 (TLE family member 1, transcriptional corepressor)
- TMT1A (thiol methyltransferase 1A)
- TSC22D3 (TSC22 domain family member 3)
- VAV3 (vav guanine nucleotide exchange factor 3)
- VCAM1 (vascular cell adhesion molecule 1)
- VLDLR (very low density lipoprotein receptor)

Down-regulated or lower (67):
- ALOX5AP (arachidonate 5-lipoxygenase activating protein)
- ANXA3 (annexin A3)
- AREG (amphiregulin)
- BCL2A1 (BCL2 related protein A1)
- BEX3 (brain expressed X-linked 3)
- CAPG (capping actin protein, gelsolin like)
- CARD10 (caspase recruitment domain family member 10)
- CCN1 (cellular communication network factor 1)
- CCN2 (cellular communication network factor 2)
- CDC42 (cell division cycle 42)
- CHI3L1 (chitinase 3 like 1)
- CREB1 (cAMP responsive element binding protein 1)
- CXCL8 (C-X-C motif chemokine ligand 8)
- DUSP4 (dual specificity phosphatase 4)
- DUSP5 (dual specificity phosphatase 5)
- DUSP6 (dual specificity phosphatase 6)
- EGR1 (early growth response 1)
- EGR2 (early growth response 2)
- EGR3 (early growth response 3)
- EREG (epiregulin)
- EVI2A (ecotropic viral integration site 2A)
- F3 (coagulation factor III, tissue factor)
- FAS (Fas cell surface death receptor)
- FHL2 (four and a half LIM domains 2)
- FN1 (fibronectin 1)
- FOSL1 (FOS like 1, AP-1 transcription factor subunit)
- FOXF1 (forkhead box F1)
- GALNT6 (polypeptide N-acetylgalactosaminyltransferase 6)
- GEM (GTP binding protein overexpressed in skeletal muscle)
- GLIPR1 (GLI pathogenesis related 1)
- HBEGF (heparin binding EGF like growth factor)
- HES1 (hes family bHLH transcription factor 1)
- IER2 (immediate early response 2)
- IER3 (immediate early response 3)
- IGF2BP3 (insulin like growth factor 2 mRNA binding protein 3)
- ITGA6 (integrin subunit alpha 6)
- JUNB (JunB proto-oncogene, AP-1 transcription factor subunit)
- KLF10 (KLF transcription factor 10)
- KYNU (kynureninase)
- LDLR (low density lipoprotein receptor)
- LGALS1 (galectin 1)
- LPXN (leupaxin)
- MAFF (MAF bZIP transcription factor F)
- MCL1 (MCL1 apoptosis regulator, BCL2 family member)
- MGLL (monoglyceride lipase)
- MME (membrane metalloendopeptidase)
- MMP9 (matrix metallopeptidase 9)
- MYC (MYC proto-oncogene, bHLH transcription factor)
- NR4A1 (nuclear receptor subfamily 4 group A member 1)
- NRIP1 (nuclear receptor interacting protein 1)
- NRP1 (neuropilin 1)
- NT5E (5'-nucleotidase ecto)
- PHLDA1 (pleckstrin homology like domain family A member 1)
- PHLDA2 (pleckstrin homology like domain family A member 2)
- PITX1 (paired like homeodomain 1)
- PLAT (plasminogen activator, tissue type)
- PLEK2 (pleckstrin 2)
- PODXL (podocalyxin like)
- R3HDM4 (R3H domain containing 4)
- SLC35F2 (solute carrier family 35 member F2)
- SLC7A11 (solute carrier family 7 member 11)
- SMURF2 (SMAD specific E3 ubiquitin protein ligase 2)
- SOX9 (SRY-box transcription factor 9)
- SPRY4 (sprouty RTK signaling antagonist 4)
- SRGN (serglycin)
- STX1A (syntaxin 1A)
- THBS1 (thrombospondin 1)

Gene list: LJP005 MCF10A 3H-PD-0325901-10
